# BNIP2

Organism: Homo sapiens
Source: Harmonizome dataset CM4AI KOLF21J CRISPRi Gene Perturbation Atlas
Set type: gene perturbation
Association: gene-gene perturbation associations by differential expression of gene A following perturbation of gene B
Measurement: gene expression by RNA-seq

BCL2/adenovirus E1B 19kDa interacting protein 2. This gene is a member of the BCL2/adenovirus E1B 19 kd-interacting protein (BNIP) family. It interacts with the E1B 19 kDa protein, which protects cells from virally-induced cell death. The encoded protein also interacts with E1B 19 kDa-like sequences of BCL2, another apoptotic protector. [provided by RefSeq, Mar 2011] (NCBI Entrez Gene Database, 663)

Increased expression (224):
MYBPHL, RAX, TOMM20L, OR10A2, OSR2, CCL5, GJB2, APOA2, SLC30A7, PRSS41, TSGA13, CRB1, OR11H4, SLC5A8, TREM2, SLC26A1, PI16, DUXB, CX3CL1, TRIM10, TLX2, SSTR4, MYO1A, CLCN1, TMC2,
GYS2, OIT3, STEAP4, NWD1, FGF3, RFX6, LGR5, CRH, DIRAS3, GPR20, TAL2, GFI1, POSTN, TRPV5, RPL3L, RGPD4, CCDC87, CD6, COXFA4L3, NECTIN4, GNGT2, GBP6, YIPF7, PROP1, CLDN14,
VN1R2, IQCF3, SQOR, HTD2, PMIS2, SPMIP11, PRR20G, H3C13, H3C14, MEIOSIN, DUSP29, H2BC3, SPATA46, C15orf62, NPIPB8, PRB4, PCDHA2, CD300LG, GAGE2A, HHEX, FPR2, PLVAP, NDRG1, TRIM60, TNFRSF14,
CLEC3B, LRRC71, LRRC70, PRRT4, SLAMF1, MIA, TMCO2, SLC22A25, CCR6, TMPRSS11F, DHH, SLC6A20, GP1BB, CABP5, NFKB1, NGB, TBPL2, MYLK2, PLA2G4E, SERPIND1, MEIS1, GSC2, LGALS12, LY6G6D, CARD9,
CROCC2, PALMD, RGS13, ZCCHC12, MS4A7, LYL1, MUC15, ASB4, PPP1R14D, EMP1, F2RL2, ZC3H11D, ZNF627, CDHR5, CRYBB3, SPANXC, CEBPE, SYN3, IGIP, GOLGA8K, TM4SF19, WNT10B, ALLC, EIF4E1B, EOMES,
CACNG3, ADAM20, TGM1, C22orf31, TMPRSS13, ST18, SLC36A2, LY6G6C, FOXP3, PHACTR3, CYP4B1, SCN3A, OLFML1, ERVV-2, APOL1, BTBD19, FAM81B, LAMP3, SERPINB2, DDI1, LCP2, GABRA1, COA5, FIRRM, RMDN1,
CYB5D2, KCNAB2, PCCA, GTPBP1, VRK2, CAPN10, PIK3R5, PRDM6, DPY19L3, METAP1D, GRAMD1A, WNT4, HIBCH, SPEF2, ALG10B, OSBPL1A, SOX21, CEP295, KIF16B, P2RY2, NPIPB4, MYRFL, SCGB3A2, PHIP, PDE3B,
TRAK1, PLPPR5, RORB, YY2, KCND2, ADAMTS20, CCDC194, BRAP, ATG13, CRISPLD2, EFNA2, PRKCA, PTPRZ1, SPRYD4, MATR3, CDC42BPA, SORCS3, UBR5, MME, SLC7A10, PATJ, LINGO2, LRP10, CD164L2, PPP1R9A,
ZNF274, CORO1A, ARMCX6, PDZD8, FARSB, DDX42, ABHD17C, UBE3C, DHRS4, ADM2, TCF12, TTC4, AIFM3, AAGAB, CEP104, FOXN3, HAPLN3, CTPS2, DNAJC24, RNF2, CA12, POLR2G, ACOT6, DNPEP

Decreased expression (114):
- ACOT1 (acyl-CoA thioesterase 1)
- BNIP2 (BCL2 interacting protein 2)
- AURKA (aurora kinase A)
- RNF26 (ring finger protein 26)
- SMCR8 (SMCR8-C9orf72 complex subunit)
- RAB24 (RAB24, member RAS oncogene family)
- POU3F4 (POU class 3 homeobox 4)
- ENKUR (enkurin, TRPC channel interacting protein)
- COMMD3 (COMM domain containing 3)
- SLC5A9 (solute carrier family 5 member 9)
- VPREB3 (V-set pre-B cell surrogate light chain 3)
- NDUFAF8 (NADH:ubiquinone oxidoreductase complex assembly factor 8)
- EEF1AKMT3 (EEF1A lysine methyltransferase 3)
- PGAP6 (post-GPI attachment to proteins 6)
- YBEY (ybeY metalloendoribonuclease)
- HMX1 (H6 family homeobox 1)
- CPB2 (carboxypeptidase B2)
- TNFAIP6 (TNF alpha induced protein 6)
- GFAP (glial fibrillary acidic protein)
- HS3ST6 (heparan sulfate-glucosamine 3-sulfotransferase 6)
- ASCL3 (achaete-scute family bHLH transcription factor 3)
- KCNE2 (potassium voltage-gated channel subfamily E regulatory subunit 2)
- SIX3 (SIX homeobox 3)
- C17orf113 (chromosome 17 open reading frame 113)
- FKBP1C (FKBP prolyl isomerase family member 1C)
- HJV (hemojuvelin BMP co-receptor)
- QRFP (pyroglutamylated RFamide peptide)
- RGS4 (regulator of G protein signaling 4)
- OR10AG1 (olfactory receptor family 10 subfamily AG member 1)
- ITGA10 (integrin subunit alpha 10)
- PLN (phospholamban)
- OR9H1 (olfactory receptor family 9 subfamily H member 1 (gene/pseudogene))
- RNF113B (ring finger protein 113B)
- CFP (complement factor properdin)
- ARHGDIB (Rho GDP dissociation inhibitor beta)
- ARGFX (arginine-fifty homeobox)
- TAF2 (TATA-box binding protein associated factor 2)
- TMEM126B (transmembrane protein 126B)
- ZFP36 (ZFP36 zinc finger CCCH-type)
- ZNF112 (zinc finger protein 112)
- ZNF233 (zinc finger protein 233)
- DUSP15 (dual specificity phosphatase 15)
- ACSL1 (acyl-CoA synthetase long chain family member 1)
- DGKG (diacylglycerol kinase gamma)
- SMIM36 (small integral membrane protein 36)
- DEPDC1B (DEP domain containing 1B)
- ZNF584 (zinc finger protein 584)
- ZMYM1 (zinc finger MYM-type containing 1)
- SAXO5 (stabilizer of axonemal microtubules 5)
- TSKS (testis specific serine kinase substrate)
- IFFO2 (intermediate filament family orphan 2)
- CCDC24 (coiled-coil domain containing 24)
- KLK13 (kallikrein related peptidase 13)
- FBXL3 (F-box and leucine rich repeat protein 3)
- LZTS2 (leucine zipper tumor suppressor 2)
- CREB3L2 (cAMP responsive element binding protein 3 like 2)
- ADH4 (alcohol dehydrogenase 4 (class II), pi polypeptide)
- GART (phosphoribosylglycinamide formyltransferase, phosphoribosylglycinamide synthetase, phosphoribosylaminoimidazole synthetase)
- VPS8 (VPS8 subunit of CORVET complex)
- VWA3A (von Willebrand factor A domain containing 3A)
- CFAP73 (cilia and flagella associated protein 73)
- MOGAT3 (monoacylglycerol O-acyltransferase 3)
- ZNF639 (zinc finger protein 639)
- TMEM63B (transmembrane protein 63B)
- P4HA1 (prolyl 4-hydroxylase subunit alpha 1)
- PELI3 (pellino E3 ubiquitin protein ligase family member 3)
- PRR14 (proline rich 14)
- GRPEL2 (GrpE like 2, mitochondrial)
- EHD4 (EH domain containing 4)
- ABO (ABO, alpha 1-3-N-acetylgalactosaminyltransferase and alpha 1-3-galactosyltransferase)
- IGHMBP2 (immunoglobulin mu DNA binding protein 2)
- TCP1 (t-complex 1)
- CCDC73 (coiled-coil domain containing 73)
- JADE2 (jade family PHD finger 2)
- NAV2 (neuron navigator 2)
- PSPH (phosphoserine phosphatase)
- SPMIP8 (sperm microtubule inner protein 8)
- SNX18 (sorting nexin 18)
- CNIH4 (cornichon family member 4)
- RAPGEF1 (Rap guanine nucleotide exchange factor 1)
- LINS1 (lines homolog 1)
- NAE1 (NEDD8 activating enzyme E1 subunit 1)
- TMPO (thymopoietin)
- OR2A14 (olfactory receptor family 2 subfamily A member 14)
- IL23A (interleukin 23 subunit alpha)
- UBE2L3 (ubiquitin conjugating enzyme E2 L3)
- CCDC62 (coiled-coil domain containing 62)
- LAIR1 (leukocyte associated immunoglobulin like receptor 1)
- IGFBPL1 (insulin like growth factor binding protein like 1)
- SLA (Src like adaptor)
- SLC15A1 (solute carrier family 15 member 1)
- SLC16A10 (solute carrier family 16 member 10)
- ARHGAP9 (Rho GTPase activating protein 9)
- NKIRAS2 (NFKB inhibitor interacting Ras like 2)
- CCT2 (chaperonin containing TCP1 subunit 2)
- CLK3 (CDC like kinase 3)
- ZNF281 (zinc finger protein 281)
- ADAMTS10 (ADAM metallopeptidase with thrombospondin type 1 motif 10)
- RFX2 (regulatory factor X2)
- RNF208 (ring finger protein 208)
- NDUFA6 (NADH:ubiquinone oxidoreductase subunit A6)
- BTBD6 (BTB domain containing 6)
- SH3BP2 (SH3 domain binding protein 2)
- TARS3 (threonyl-tRNA synthetase 3)
- RPL22L1 (ribosomal protein L22 like 1)
- SLC25A35 (solute carrier family 25 member 35)
- HLA-DMA (major histocompatibility complex, class II, DM alpha)
- DHX33 (DEAH-box helicase 33)
- TYW3 (tRNA-yW synthesizing protein 3 homolog)
- TMEM63A (transmembrane protein 63A)
- SEZ6 (seizure related 6 homolog)
- SPDL1 (spindle apparatus coiled-coil protein 1)
- TMX2 (thioredoxin related transmembrane protein 2)
- ETV5 (ETS variant transcription factor 5)
